Set: GSE154649 DOXY 8-5Hrs DUX4KO Hs AMLCells
Species: Homo sapiens
Database: Enrichr library Diabetes Perturbations GEO 2022
Study: GSE154649
Set type: genes differentially expressed in disease samples or models against controls
Resource: https://appyters.maayanlab.cloud/#/Gene_Expression_T2D_Signatures

Up-regulated or higher (218):
AASDH, ADAM12, ADRA1A, ALDH5A1, ALG11, ALKBH4, AMER3, ANTXR2, APELA, APOLD1, ARHGEF11, ARHGEF37, ATAT1, ATP10A, ATP6V1C2, B3GALNT2, B3GNT9, BACH2, BAP1, BDP1, BIRC3, BMF, BMP2K, CA5B, CARMIL2,
CASZ1, CCDC112, CCDC125, CCDC160, CCND1, CD82, CDHR1, CDK7, CDKN1A, CDKN2D, CEBPZ, CEP131, CEP290, CFAP54, CHRNE, CHST6, CIDEB, CITED1, CLCN7, CLSPN, CNBD2, CNOT1, COL6A2, CPAP, CPNE8,
CSPP1, CYB561A3, CYP2E1, DDTL, DGCR6, DHX33, DLK1, DNAAF3, DNAJC25-GNG10, DNAJC9, ELAVL2, ETV4, F3, FADS3, FBXL16, FBXO15, FCHSD1, FEM1A, FLCN, FOS, GCA, GDF7, GJA3, GJD2, GNB3,
GPM6A, GTF2H2C, GTF2IRD2, HACE1, HAS3, HEATR5B, HLA-DOB, HLA-DPB1, HOGA1, HPS6, IBA57, ICAM3, IRS2, ISG15, ITGA7, ITK, KCND3, KCNJ6, KCNK15, KCNS3, KLC3, LGMN, LHX2, LRRC2, MAP4K3,
MBIP, MEIS3, METTL3, MIS18BP1, MORC4, MTERF3, MTR, MYO15A, MYO1D, NAPEPLD, NEO1, NEURL4, NFE2L2, NFYA, NHERF2, NLRP1, NRP1, NSF, NSUN2, NUAK1, NXPH4, OLFML2A, P3H1, P4HTM, PCDHB1,
PCOLCE, PDF, PHLPP2, PI4KA, PKP2, PLA2G4C, PLEKHA7, PLOD1, PLXNB1, PNPO, POLN, PPIL3, PPP6R1, PRAMEF11, PRODH, PROSER3, PROX1, PRR15, PRSS23, PTAFR, PXDC1, PYGO1, QTGAL, RAB11FIP2, RAB11FIP3,
RANBP10, RASA3, RASSF4, RGS16, RNF122, RPGRIP1, RPS6KA1, RUMY4, S1PR2, SALL4, SATB2, SBNO2, SCRG1, SEC24A, SEMA3F, SEZ6, SHISA9, SIPA1L3, SLC71A2, SLC7A2, SLCO3A1, SLX1B, SMURF2, SNTB1, SNX27,
SPA17, SPIN2B, SRPK3, ST3GAL4, STBD1, SYNPO2, SYT12, TAF3, TECPR2, TMEM106B, TMEM161B, TMEM47, TNFRSF13C, TNNI3, TOM1, TRIM37, TRIM45, TRMT10B, TRO, TSR1, TYMP, UBR2, USP28, USP30, USPL1,
UTF1, VLDLR, WNT10B, WWC2, ZBTB2, ZNF100, ZNF266, ZNF516, ZNF571, ZNF577, ZNF587, ZNF619, ZNF696, ZNF7, ZNF709, ZNF713, ZNRF3, ZXDB
